Gene set: GSE229978 4 V 2 MORPHINE MOUSE
Species: Mus musculus
Database: Enrichr library RummaGEO DrugPerturbations 2025
Study: GSE229978
Set type: genes differentially expressed after treatment with a drug or compound
Resource: https://rummageo.com/

Down-regulated or lower (708):
Armc5, Dact2, Slc22a8, Dph1, Slc35a4, Eif3b, Clu, Aplp2, Tmem121b, Exosc4, Dusp7, Actr1a, Chmp3, Plpp3, Tbc1d10b, Ssbp4, Dglucy, Bok, Palm, Acsl1, Prkcz, Fgfbp3, Necab1, Atxn7l3, Mettl22,
Sec14l2, Dusp3, Zfp346, Ndrg4, Mfge8, Lrp10, Agfg2, Ap2m1, Ptpn7, Jakmip1, Ttl, Gna12, Mlf2, Btbd6, Tesc, Thoc5, Slc9a1, Plk5, Desi1, Shf, Mrps24, Eno2, Syt11, Gfra4, Pink1,
Cdh9, Rpl29, Neu2, Rmnd5b, Spag7, Brsk1, Nsmf, Tceal3, Lhpp, Coro1b, Smarcd3, Ddr1, Abcb9, Cog7, Pdgfb, Arhgef2, Fjx1, Ccm2, Lsm4, Uck2, Tab1, Pmm1, Plxdc1, Ide, Arl6ip4,
Anxa6, Dnajc17, Fbxo31, Itga5, Mrps21, Fem1a, Uqcc3, Neurl1a, Fam171a2, Ak1, Ndufa13, Mrpl10, Babam1, Pcsk2, Osbpl5, Vps11, Kctd17, Impdh1, Entrep3, Srm, Cited4, Actb, Slc35d3, Dhcr24, Strn4,
Tfip11, Pi4k2a, Keap1, Gabarapl1, Nrgn, Liph, Zfp771, Chchd10, Ndufaf8, Got2, Ndufaf3, Msantd3, Actg1, Dbp, Trmt61a, Upf3a, Exoc6, Dlgap3, Shmt2, Stard10, Ranbp3, Romo1, Bag1, Ap1s1, Stmn4,
Myh7b, Ankrd34a, Dmwd, Ier5l, Igsf8, Mgll, Dut, Lmcd1, Sprn, Lpcat4, Ewsr1, Ier5, Pgam2, Tmem151a, Nkiras2, Med16, Eef1a2, Zbtb22, Tmbim6, Abhd12, Arpc4, Sephs2, Rpl38, Fscn1, Cfl1,
Wscd1, Rpl36, Cnih2, Eng, Hras, Zdhhc18, Anp32a, Rpp25, Eif3g, Itgb5, Tmem203, Sgsm3, Selenow, Cox10, Ptp4a3, Tmem44, Sfxn5, Vps52, Dgat2, Tmcc2, Ensa, Ppme1, Smim45, Pwwp2b, Reep6,
H6pd, Timm13, Cgref1, Rpap3, Rasl10b, Mpst, Rasgef1c, Egfl7, Ctsz, Chid1, Gorasp1, Cox7c, B4galnt1, Stn1, Lix1, Cldn5, Setd3, Gsk3a, Rundc3a, Cdc34, Zmat2, Flad1, Slc35c1, Rnf26, Tomm6,
Scara3, Uqcr11, Fbxl15, Cerkl, Aco2, Mrps9, Adamtsl5, Park7, Snx15, Ttyh1, Chmp7, Marchf9, Ndufa7, Tmem51, Plekhg5, Hey1, Papss1, Taldo1, Spint1, Pdgfrb, Tmub2, Sema6b, Creld1, Ccdc107, Rflnb,
Scg3, Ldlr, Sorcs2, Pkm, Mgat4b, Tie1, Nhp2, Ttc9b, Ppfia3, Prkab1, Cryl1, Ndufs8, Aars1, Ctbp1, Cnpy3, Pcp4, Pip4k2c, B4galt2, Ogfr, Atp9a, Spns1, Ffar2, Tmem200b, Crlf2, Mmrn2,
Cdk5r2, Cd276, Rrp1, Capzb, Parp6, Zfand2b, Lgi4, Apbb1, Rtf2, Anxa11, Cspg5, Acsl5, Rpn1, Cyp46a1, Mcu, Kdr, Chst1, Psap, Atp5me, Ppdpf, Blvra, Smug1, Larp6, Kat2a, Tgfa,
Dnlz, Otulin, Usp2, Puf60, Oaf, Akt2, Hemk2, Lrrn2, Pin1, Psmc3, Dph5, Them6, St6galnac6, Krt10, Tspan7, Niban2, Esrra, Agap3, Plekho2, Coch, Rps7, Pacsin3, Grb7, Sae1, Dctpp1,
Map3k12, Ubtd1, Spag6, Gramd2a, Lrrc28, Rab11b, Ric8a, Reep2, Ninl, Sox9, Cuedc2, Gas2l1, Srebf2, Gja5, Ckb, Tle5, Adrm1, Mcrs1, Sema5b, Dnajc14, Ankrd40, Stx6, Dohh, Kifc2, Pradc1,
Fam163a, Tmem184b, Orai2, Slc25a22, Ttll11, G6pdx, Atp13a5, Syt3, Jup, Znhit1, Naa38, Scyl3, Trim8, Gjc2, Clptm1, H1f0, Rbfox3, Vps4a, Ldhb, Morn4, Haghl, Bop1, Tmem242, Mkrn1, Nkx3-1,
Becn1, Chst2, Tgfb3, Snca, Rps6ka4, Gtf2f1, Tomm40l, Hid1, Pih1d1, Sfxn3, Rab1b, Fkbp8, Aarsd1, Chmp1a, App, Mrpl2, Pcp4l1, Tex264, Shb, Rnf112, Abhd17a, Bckdha, Evl, Slc8a2, Elmo2,
Spsb3, Atox1, Sf3b5, Swi5, Rasgrp2, Slc35b2, Zbtb47, Pet100, Dpy19l1, Chgb, Ddx49, Nubp2, Ilk, Tmem132a, Ctdnep1, Bbln, Pdha1, Lrrc10b, Rpl4, Ptms, Sun2, Clmp, Kcnj4, Fam131a, Lrtm2,
Rab7, Mapk8ip1, Git1, Naaa, H1f10, Jun, Wsb2, Ppp2r1a, Foxo6, Dmap1, Ppp1ca, Add1, Rasl11b, U2af1l4, Ephb6, Efna3, Jph3, Atp5f1d, Mark4, Txn2, Ptn, Tpgs1, Bpgm, Slc35h1, Sil1,
Csnk1g2, Phactr3, Lztr1, Fbxo2, Gnb2, Pomgnt1, Stk25, Prrt2, Atp6v1e1, Ndufa3, Ntm, Ift20, Ap2a1, Aplp1, Samd1, Tmem98, Pex19, Os9, Cadm4, Scand1, Lin7b, Fastk, Rcor2, Fcrl2, Tmed9,
Lap3, Aurkaip1, Commd5, Ldha, Vtn, Rxrg, Klc3, Tnfaip8l1, Mpdu1, Rnf167, Fig4, Asic4, Arhgef10l, Rps6kl1, Rgs6, Sh3glb2, Kcnip3, Usf2, Micu1, Man2b2, Mrps26, Ecsit, Atp6v0e2, Zfyve28, Mocs3,
Spats2, B4gat1, Ndufb7, Nudt3, Acvrl1, Ndufs3, Ctsa, Mcam, Kcnk2, Cactin, Sf3a2, Rad23a, Gsr, Inka2, Dmkn, Camk2b, Inf2, Matk, Dnajb12, Arhgdia, Msrb1, Eef2, Rnf220, Rab5c, Snn,
Alas1, Alg1, Dnaja3, Epdr1, Mansc1, Sdhaf1, Sdf4, Tmod1, Trpm4, Shisa8, Pgs1, Actr1b, Galnt6, Rgs9, Olfml3, Polr3h, St3gal5, Emid1, Chn1, Rnf187, Fabp5, Fsd1, Pgbd5, Eif4a3, Aldh3b1,
Polr2f, S100a16, Nherf1, Insyn1, Ergic1, Arfgap1, Macroh2a2, Rpl22, Rpl24, Slc35e4, Syt12, Fez1, Tmem109, Stk32c, Thy1, Ndufs2, Ints5, Atf6b, Lrrc4, Tesk1, Dhcr7, Kcnj11, Eif4h, Rxrb, Epn1,
Rtn2, Abhd16a, Fam222a, Wdr73, Naglu, Mpnd, Bcas3, Ncln, Fbxw2, Cenpb, Atp5f1a, Zfp385b, Uqcc2, Aldoa, Bag5, Arl6ip5, Agpat1, Fads1, Cops7a, Kcnj12, Pebp1, Fam241b, Txnl4b, Tbc1d20, Arhgap27,
Smarcd1, Gmpr, Zdhhc8, Tst, Irf2bp1, Sars1, Map7d1, Glyctk, Kifbp, Trib3, Ten1, B3galt4, Arf5, H2aj, Rhob, R3hdm4, Scarb1, Znrd2, Hipk4, C1qtnf4, Bace2, Fam162a, Asphd2, Aldh1b1, Cdc37,
Pik3r2, Ykt6, Pld3, Serf2, Asrgl1, Map2k2, Men1, Mvd, Ubxn6, Tmem38a, Pllp, Leprot, Tmem50a, Arhgef4, Slc44a2, Rlbp1, Ppp1r9b, Septin5, Map6d1, Hnrnpdl, Spryd3, Pigq, Znhit2, Smarcb1, Kcng1,
Abcb8, Rbfa, Fance, Cltb, Pltp, Rbck1, Tmem250, Bckdk, Pbx2, Adamts2, Ccdc85b, Adck1, Ufc1, Hnrnpab, Atp5f1e, Adap1, Ca11, Calm3, Klc1, Letmd1, Igfbp6, Myadml2, Ap2s1, Chmp6, Ndufb9,
Pdap1, Akt1, Kcnab2, Slc38a3, Oaz1, Slc7a4, Scmh1, Habp4, Nmnat3, Mgat5b, Usp5, Ccdc92b, Cadm3, Cdipt, Napa, Fam20c, Rasgef1b, Slc25a23, Sv2b, Aamdc, Eepd1, Slc16a3, Scrn1, Fam43b, Tpi1,
Jund, Rtn1, Spata2, Gdpd5, Aprt, Stk11, Emc10, Man2b1, Map3k10, Ccdc12, Fam98c, Map4, Ppp1r1a, Fars2, Grin2c, Cdk5r1, Hpca, Gabrd, Fkrp, Wnt7b, Nudt18, Paqr4, Mrpl40, Adora1, Gde1,
Dmtn, Smpd1, Gnl1, Tceal5, Pcbp4, Lsm14b, Smyd5, Arpc3
